# practolol-3204

Organism: Homo sapiens
Source: Harmonizome dataset CMAP Signatures of Differentially Expressed Genes for Small Molecules
Set type: small molecule perturbation
Association: gene-small molecule associations by differential expression of gene following small molecule perturbation
Measurement: gene expression by microarray

Increased expression (98):
SPRR1A, PBOV1, BST1, TMEM53, UBE3A, TMOD1, ASB4, MCAM, GSPT1, KCNJ1, PBXIP1, C5AR1, MTMR7, LGALS8, ARHGEF16, CTIF, PTHLH, ZNF589, LINC03124, AASS, MBD2, SCN8A, TRAK1, ZNF76, NPR3,
CDC42, SPON1, NEUROD1, HSPB6, PPARA, GLRX3, LILRB2, BRF1, PRELID3A, LY6G6C, LSP1, PSMB1, GALNT12, ACSBG1, MICAL2, CD96, SPAG6, OSMR, VASH1, SLN, TACR1, CBFA2T2, OBSL1, SEC24D, CA4,
ARHGEF17, EPN1, TNNC2, PATJ, ZMIZ2, PI4K2A, CSHL1, AFAP1, COL6A1, ADRA1B, CYB5A, CASQ2, KCNMA1, ARHGEF2, ANKRD53, DRD2, DDX3X, GAS7, ZSCAN2, SLC22A4, SLC30A3, IFT27, COL10A1, TRPC1, DVL3,
ZNF750, UBXN1, IDS, HSPB3, WIZ, HFE, REEP2, ALOXE3, PRM1, NME5, TRIM49, PHYHIP, TIMM8A, IGL, ASAP3, CD52, SLCO3A1, XRCC4, NDN, TSC22D2, GLIPR1, LGALS4, IBSP

Decreased expression (98):
- ACSF2 (acyl-CoA synthetase family member 2)
- ANKRD2 (ankyrin repeat domain 2)
- ARID3B (AT-rich interaction domain 3B)
- ART1 (ADP-ribosyltransferase 1)
- ASH1L (ASH1 like histone lysine methyltransferase)
- ATAD5 (ATPase family AAA domain containing 5)
- BCKDHA (branched chain keto acid dehydrogenase E1 subunit alpha)
- BCL9 (BCL9 transcription coactivator)
- C19orf73 (chromosome 19 open reading frame 73)
- CCDC85C (coiled-coil domain containing 85C)
- CD83 (CD83 molecule)
- CDC42EP1 (CDC42 effector protein 1)
- CDON (cell adhesion associated, oncogene regulated)
- CENPO (centromere protein O)
- CES1 (carboxylesterase 1)
- CGA (glycoprotein hormones, alpha polypeptide)
- CIDEC (cell death inducing DFFA like effector c)
- CLCF1 (cardiotrophin like cytokine factor 1)
- CLSPN (claspin)
- CNGB3 (cyclic nucleotide gated channel subunit beta 3)
- COX6A2 (cytochrome c oxidase subunit 6A2)
- CST6 (cystatin E/M)
- CWF19L1 (CWF19 like cell cycle control factor 1)
- DEAF1 (DEAF1 transcription factor)
- DUSP13B (dual specificity phosphatase 13B)
- EGFL7 (EGF like domain multiple 7)
- FAM131A (family with sequence similarity 131 member A)
- FILIP1L (filamin A interacting protein 1 like)
- FKBP2 (FKBP prolyl isomerase 2)
- FRS2 (fibroblast growth factor receptor substrate 2)
- GTF3C5 (general transcription factor IIIC subunit 5)
- H1-2 (H1.2 linker histone, cluster member)
- H1-3 (H1.3 linker histone, cluster member)
- H2AC17 (H2A clustered histone 17)
- H2AC18 (H2A clustered histone 18)
- H2BC4 (H2B clustered histone 4)
- HIRA (histone cell cycle regulator)
- HOXC5 (homeobox C5)
- IFT56 (intraflagellar transport 56)
- ITGA10 (integrin subunit alpha 10)
- KCNMB3 (potassium calcium-activated channel subfamily M regulatory beta subunit 3)
- KCNQ3 (potassium voltage-gated channel subfamily Q member 3)
- KMT5A (lysine methyltransferase 5A)
- LIN7B (lin-7 cell polarity scaffold B)
- MBTPS2 (membrane bound transcription factor peptidase, site 2)
- MOCS3 (molybdenum cofactor synthesis 3)
- MRPS18C (mitochondrial ribosomal protein S18C)
- MT1H (metallothionein 1H)
- MTA2 (metastasis associated 1 family member 2)
- NDE1 (nudE neurodevelopment protein 1)
- NFE2L3 (NFE2 like bZIP transcription factor 3)
- NLGN1 (neuroligin 1)
- NOCT (nocturnin)
- NPL (N-acetylneuraminate pyruvate lyase)
- OR2F1 (olfactory receptor family 2 subfamily F member 1)
- PCDHGB5 (protocadherin gamma subfamily B, 5)
- PHLDA3 (pleckstrin homology like domain family A member 3)
- PIGN (phosphatidylinositol glycan anchor biosynthesis class N)
- PPT2 (palmitoyl-protein thioesterase 2)
- PRR4 (proline rich 4)
- RAB32 (RAB32, member RAS oncogene family)
- RAB3IL1 (RAB3A interacting protein like 1)
- RAD54L2 (RAD54 like 2)
- RAMP1 (receptor activity modifying protein 1)
- RNASEL (ribonuclease L)
- RNF121 (ring finger protein 121)
- SAYSD1 (SAYSVFN motif domain containing 1)
- SCYL2 (SCY1 like pseudokinase 2)
- SERGEF (secretion regulating guanine nucleotide exchange factor)
- SETD6 (SET domain containing 6, protein lysine methyltransferase)
- SGTA (small glutamine rich tetratricopeptide repeat co-chaperone alpha)
- SLC17A5 (solute carrier family 17 member 5)
- SLC22A14 (solute carrier family 22 member 14)
- SLC25A23 (solute carrier family 25 member 23)
- SLC47A1 (solute carrier family 47 member 1)
- SLC68A1 (solute carrier family 68 member 1)
- SMCO4 (single-pass membrane protein with coiled-coil domains 4)
- SPINK4 (serine peptidase inhibitor Kazal type 4)
- SPRY2 (sprouty RTK signaling antagonist 2)
- SRD5A3 (steroid 5 alpha-reductase 3)
- STIMATE (STIM activating enhancer)
- SYNC (syncoilin, intermediate filament protein)
- TAP1 (transporter 1, ATP binding cassette subfamily B member)
- TESC (tescalcin)
- TH (tyrosine hydroxylase)
- TIMM10B (translocase of inner mitochondrial membrane 10B)
- TMC7 (transmembrane channel like 7)
- TRIM25 (tripartite motif containing 25)
- TUBA3C (tubulin alpha 3c)
- VGF (VGF nerve growth factor inducible)
- VPS50 (VPS50 subunit of EARP/GARPII complex)
- WNT10B (Wnt family member 10B)
- ZC3H12A (zinc finger CCCH-type containing 12A)
- ZNF34 (zinc finger protein 34)
- ZNF365 (zinc finger protein 365)
- ZNF442 (zinc finger protein 442)
- ZNF586 (zinc finger protein 586)
- ZSCAN26 (zinc finger and SCAN domain containing 26)
